Organism: Homo sapiens
Source: Enrichr library Old CMAP
Set type: genes differentially expressed after treatment with a drug or compound
Resource: http://www.broadinstitute.org/cmap/

Up-regulated or higher (100):
- ADAP1 (ArfGAP with dual PH domains 1)
- ADARB1 (adenosine deaminase RNA specific B1)
- AKAP11 (A-kinase anchoring protein 11)
- AKAP8L (A-kinase anchoring protein 8 like)
- ALOX15 (arachidonate 15-lipoxygenase)
- APPBP2 (amyloid beta precursor protein binding protein 2)
- ATM (ATM serine/threonine kinase)
- B4GALT1 (beta-1,4-galactosyltransferase 1)
- CAMK4 (calcium/calmodulin dependent protein kinase IV)
- CCNO (cyclin O)
- CCZ1B (CCZ1B vacuolar protein trafficking and biogenesis associated)
- CDADC1 (cytidine and dCMP deaminase domain containing 1)
- CDC14B (cell division cycle 14B)
- CDC5L (cell division cycle 5 like)
- CDH6 (cadherin 6)
- CEACAM5 (CEA cell adhesion molecule 5)
- CFLAR (CASP8 and FADD like apoptosis regulator)
- CPQ (carboxypeptidase Q)
- CRYBB2P1 (crystallin beta B2 pseudogene 1)
- CTNS (cystinosin, lysosomal cystine transporter)
- DCAF15 (DDB1 and CUL4 associated factor 15)
- DCAF8 (DDB1 and CUL4 associated factor 8)
- DOCK4 (dedicator of cytokinesis 4)
- DUSP9 (dual specificity phosphatase 9)
- DVL2 (dishevelled segment polarity protein 2)
- EHD2 (EH domain containing 2)
- EPS8L1 (EPS8 signaling adaptor L1)
- EZR (ezrin)
- F2R (coagulation factor II thrombin receptor)
- FOXN3 (forkhead box N3)
- FRZB (frizzled related protein)
- GALC (galactosylceramidase)
- GATA2 (GATA binding protein 2)
- GINS4 (GINS complex subunit 4)
- GK (glycerol kinase)
- GNB3 (G protein subunit beta 3)
- GNG4 (G protein subunit gamma 4)
- GNL3L (G protein nucleolar 3 like)
- HCG4 (HLA complex group 4)
- HDAC5 (histone deacetylase 5)
- ICAM1 (intercellular adhesion molecule 1)
- IKBKB (inhibitor of nuclear factor kappa B kinase subunit beta)
- INCENP (inner centromere protein)
- ITGB4 (integrin subunit beta 4)
- KATNB1 (katanin regulatory subunit B1)
- KAZALD1 (Kazal type serine peptidase inhibitor domain 1)
- KITLG (KIT ligand)
- KLHL22 (kelch like family member 22)
- KLHL25 (kelch like family member 25)
- LZTS3 (leucine zipper tumor suppressor family member 3)
- MED18 (mediator complex subunit 18)
- MOSPD3 (motile sperm domain containing 3)
- MST1R (macrophage stimulating 1 receptor)
- MYL10 (myosin light chain 10)
- MYL5 (myosin light chain 5)
- NAB1 (NGFI-A binding protein 1)
- NFKBIB (NFKB inhibitor beta)
- NOD1 (nucleotide binding oligomerization domain containing 1)
- NR2F1 (nuclear receptor subfamily 2 group F member 1)
- NR3C1 (nuclear receptor subfamily 3 group C member 1)
- OVGP1 (oviductal glycoprotein 1)
- PARD6B (par-6 family cell polarity regulator beta)
- PDE4C (phosphodiesterase 4C)
- PDE4DIP (phosphodiesterase 4D interacting protein)
- PIGC (phosphatidylinositol glycan anchor biosynthesis class C)
- PLPP3 (phospholipid phosphatase 3)
- PLXNB1 (plexin B1)
- PRLR (prolactin receptor)
- PTGES (prostaglandin E synthase)
- PTPRE (protein tyrosine phosphatase receptor type E)
- PXN (paxillin)
- RAB3IL1 (RAB3A interacting protein like 1)
- RABGAP1 (RAB GTPase activating protein 1)
- RCAN1 (regulator of calcineurin 1)
- RGS12 (regulator of G protein signaling 12)
- RNF6 (ring finger protein 6)
- RREB1 (ras responsive element binding protein 1)
- RTEL1 (regulator of telomere elongation helicase 1)
- RUFY3 (RUN and FYVE domain containing 3)
- SGSM3 (small G protein signaling modulator 3)
- SH3BP2 (SH3 domain binding protein 2)
- SH3TC1 (SH3 domain and tetratricopeptide repeats 1)
- SYCE1L (synaptonemal complex central element protein 1 like)
- TAOK1 (TAO kinase 1)
- TCP10L3 (t-complex 10 like 3 (pseudogene))
- TMOD1 (tropomodulin 1)
- TP53I11 (tumor protein p53 inducible protein 11)
- UBQLN4 (ubiquilin 4)
- USP36 (ubiquitin specific peptidase 36)
- UTP25 (UTP25 small subunit processome component)
- UTRN (utrophin)
- VPS50 (VPS50 subunit of EARP/GARPII complex)
- WNK1 (WNK lysine deficient protein kinase 1)
- WSB1 (WD repeat and SOCS box containing 1)
- XPNPEP3 (X-prolyl aminopeptidase 3)
- YY1 (YY1 transcription factor)
- ZNF286A (zinc finger protein 286A)
- ZNF37BP (zinc finger protein 37B, pseudogene)
- ZNF444 (zinc finger protein 444)
- ZNF639 (zinc finger protein 639)

Down-regulated or lower (100):
AFF4 ATP13A2 BCORL1 CAPN15 CASD1 CDK3 CEP97 CHMP6 CHST10 CHST7 CLCN2 CSTA CTSK CWF19L1 CYP26A1 DAPP1 DFFB DGKE DYRK3 EEF2KMT ELOVL4 FA2H FANCE FBRS FKBP10
FOCAD FOXD1 GPRASP3 GSTM2 H2AC11 H2BC10 HMBOX1 HOXA5 IKZF5 IMPDH1 INAVA KCNMB3 KCNMB4 KDM5C LHX6 LOC285830 LOC80054 LRP5 LY6G5C LZTR1 MAFB MAGI1 MAP3K6 MATK MID1IP1
MNX1 MRM1 NEIL3 NKAIN1 NPY5R NT5DC3 OXTR PAQR6 PARP16 PCSK1N PELI1 PGP PLA2G10 PNKP POLH POLR3D PSKH1 PTPN9 RHPN1-AS1 RIN2 RNF19A RNF2 SCML2 SEMA4D SIRT6
SLC20A2 SLC25A28 SLC47A1 SMPD2 SPSB1 SRGAP2 SULT2B1 SYNGR3 TNS2 TRAF2 TRPM4 TSPAN15 TTC9 TUBA3C VPS54 WDR19 WDR4 XYLT2 YJU2 ZFTA ZNF365 ZNF580 ZNF665 ZNF778 ZXDC

Gene set: glycopyrronium bromide-3427
